Up-regulated Genes In The Heart Of Dox Treated FRDAkd Mice At 12 Wk GSE98790
Homo sapiens, Enrichr library HDSigDB Human 2021

Study: GSE98790
Set type: gene signatures collected for Huntington's disease research
Resource: https://www.hdinhd.org/

Genes (381):
ABCA7, ACER3, ACSL5, ACTN1, ADAM15, ADAMTS2, ADGRE1, AHNAK2, AHSP, AIF1, AKR1B10, AKR1B15, ALDH3B1, ALDH3B2, ALOX5AP, ANKRD13A, ANXA1, ANXA2, ANXA2P2, ANXA3, ANXA5, AP2B1, APOD, APOE, ARHGAP23,
ARHGAP30, ARHGAP45, ARHGDIB, ARL11, ARPC1B, ARPC5, ARRDC4, ASNS, ATP6AP2, ATP6V1H, ATP8B1, AUP1, AXL, BGN, BIN1, BIRC5, BLVRB, BMP1, BOLA2, BOLA2B, BTK, C1QA, C1QB, C1QC, C4A,
C4B, C4B_2, CA2, CAPG, CARHSP1, CASP1, CASP4, CASP5, CAVIN3, CBR3, CCL15, CCL18, CCL2, CCL21, CCL23, CCL3, CCL3L1, CCL3L3, CCL4, CCL4L1, CCL4L2, CCL7, CCL8, CCN4, CCNB1,
CD14, CD300LD, CD300LF, CD44, CD52, CD55, CD68, CD84, CDCA3, CDCA7, CDR2, CERCAM, CES2, CFP, CH25H, CHAF1B, CLEC4D, CLEC6A, CLU, CMTM3, CMTM7, COL16A1, COL4A2, COL5A1, COL6A1,
COPZ1, CORO1A, COTL1, COX6A1, COX8A, CPXM1, CRCT1, CSTB, CTSB, CTSE, CTSH, CTSK, CTSZ, CXCL1, CXCL16, CXCL2, CXCL3, CYBA, CYBC1, CYGB, DAB2, DTYMK, DYNLL1, DYNLRB2, E2F2,
ECM1, EDNRB, EFEMP2, EGR1, EIF1AX, EIF1AY, EIF4A1, ELOVL1, EMP1, EMP3, EVI2A, FAM111A, FBLN2, FCGR2A, FCGR2B, FCGR2C, FCGR3A, FCGR3B, FCN1, FCN2, FEN1, FLNA, FOLR2, FOLR3, FOS,
FSTL1, FXYD5, GADD45G, GCLM, GDF15, GMFG, GNB1, GNPTG, GPNMB, GPX1, GPX7, GRN, GYPA, GYPB, GYPE, H2AC12, H2AC4, H2AC7, H2AC8, H2AZ1, HEXB, HFE, HJURP, HK3, HMOX1,
HNRNPL, HVCN1, ICAM1, IER3, IFI30, IFIT3, IFITM1, IFITM2, IFITM3, IGF1, IGFBP7, JUNB, KCNAB2, KEL, KLF1, LAT2, LCN2, LGALS3, LGALS3BP, LGMN, LHFPL2, LIG1, LITAF, LMNA, LOX,
LOXL1, LPAR1, LPXN, LRP12, LRRK1, LXN, LY86, LYZ, MAD2L1, MAN2B1, MEDAG, MEOX1, MFAP2, MFAP4, MFAP5, MLLT11, MMP12, MMP14, MMP2, MMP23B, MNS1, MOB3A, MPP1, MRC1, MS4A6A,
MS4A6E, MS4A7, MSN, MVP, MXRA8, MYL6, MYO1F, NCF4, NCKAP1L, NECAP2, NFE2, NFKBIZ, NHP2, NME1, NME5, NMRAL1, NOP58, NRROS, NUPR1, NUSAP1, OLFML1, OSMR, P2RY13, P2RY6, PACRG,
PAMR1, PANX1, PCOLCE, PDLIM2, PF4, PF4V1, PFKP, PHLDA3, PLD4, PLEK, PLEKHO2, PML, PMM1, PMP22, PON3, PPP2R5C, PRC1, PRELID1, PROS1, PTBP1, PTGIS, PTPN6, RAB32, RAB7B, RAB8B,
RAP1B, RAP1BL, RELN, REXO2, RGS10, RHOC, RHOG, RPS26, RPS26P11, RPS6KA1, RPS6KA4, RRAS, RRM1, RRM2, RSAD2, RSPH1, S100A11, S100A13, SAMD14, SASH3, SAT1, SCARA3, SEC61B, SELENOF, SELPLG,
SEMA3F, SERP1, SERPINA3, SERPINB6, SFRP2, SH3BGRL, SH3BGRL3, SH3BP2, SHISA5, SIRPA, SIRPB1, SIRPG, SKAP2, SKIL, SLC11A1, SLC25A37, SLC40A1, SLC48A1, SLC4A1, SLC66A3, SLC6A9, SLC7A5, SMIM29, SNCA, SNRPD1,
SNX10, SOCS2, SOCS3, SPAG5, SPARC, SPHK1, SPIC, SPRR1A, SPRR1B, SRD5A3, SRI, SRM, SRPX2, SRXN1, SSR4, STAB1, STAT3, SVEP1, TBXAS1, TCF21, TGFBR1, TGFBR2, TIMP1, TIPIN, TLR2,
TMEM100, TMEM43, TMSB10, TMSB4X, TNXA, TNXB, TREM2, TRIM10, TRIM47, TSPAN33, TSPO, TUBA1A, TUBA1B, TUBB, TUBB2A, TUBB2B, TUBB6, TXNDC5, TYMS, TYROBP, UAP1L1, UNC93B1, VASN, VAT1, VCAM1,
VEGFD, VIM, VKORC1, VSIG4, WDR1, ZYX
